# Snca KO mouse GSE19534 sample 470

Organism: Mus musculus
Source: Enrichr library Gene Perturbations from GEO
Set type: genes differentially expressed after knockdown, knockout, mutation or overexpression of the named gene
Resource: http://www.ncbi.nlm.nih.gov/geo/

Up-regulated or higher (270):
0710001D07Rik, 130004C03, 1700013G24Rik, 2310076G05Rik, 2700022O18RIK, 2810049E08Rik, 2900005J15Rik, 2900072G11Rik, 3110035C09Rik, 3300002P13Rik, 4633401B06Rik, 4833423F13Rik, 4930524O08Rik, 4930529C04Rik, 4930591A17Rik, 4930592A05Rik, 4933417O13Rik, 5330406M23Rik, 5330431K02Rik, 5830408B19Rik, 5830443J22Rik, 5930409G06Rik, 6330412A17Rik, 6720477C19Rik, 8030445P17Rik,
9130022E09, 9130231A04Rik, 9330109K16Rik, 9330118A15Rik, 9430025N12Rik, 9530029O12Rik, 9530059O14Rik, A130012E19Rik, A130064L14RIK, A630081D01Rik, A930004J17Rik, A930013F10Rik, AA409368, Abca1, Abcc4, Acer2, Adam8, Agrn, Agt, AI314760, AI315376, AI596198, AI606473, Alpk1, Apold1,
Arl5b, Arnt2, Atp7a, AU019157, AU042410, AW555355, AY036118, B930025B16Rik, Baz1a, BB031773, BB086117, BB211804, BC027231, Bcl6, Bhlhe40, Birc2, C030005K15Rik, C030011L09Rik, C130057M05Rik, C230014O12Rik, C430003N24Rik, C77805, Calcr, Cbl, Ccdc117,
Ccnk, Cdh15, Celsr1, Chdh, Chia1, Clec4d, Clk1, Cnmd, Col5a2, Coq10b, Csta2, Ctdsp2, Cxcl13, Cyp26b1, D11Ertd717e, D19Ertd409e, D1Ertd75e, D3Ertd711e, D5Buc30e, D5Ertd798e, D5Wsu152e, Dact1, Dapp1, Dgkk, Dguok,
Dkk4, Dlx6os2, Dnah7b, Dnajb1, Dpep3, Dusp14, Dynlrb2, Dysf, E030024N20Rik, Egfl6, Egr1, Egr2, Eif4e3, Elmo3, Epyc, Etnppl, Eva1a, Fastkd5, Filip1l, Flvcr2, Folr1, Fosl2, Frmd6, Gdnf, Glo1,
Gm16630, Gm19313, GM19586, GM20120, Gm20754, Gm3556, Gm5089, Gm6756, Gm7694, Gm8096, Gpr158, Gpr165, Gvin1, H2-Q7, H2-T13, H3c4, H4c11, Has3, Haus3, Hcar2, Hes5, Hspa1a, Hspa1b, Htr1b, Ippk,
Iqcb1, Irak3, Irx3, Isy1, Itga6, Itgam, Itih3, Jph1, Kcna5, Kcnk6, Kctd9, Kif18b, Klf2, Klf4, Klk1b27, Kmt2a, Lcn2, Lhx8, LOC100503146, LOC100505062, LOC552904, Lrig2, Marf1, Mcub, Mid2,
Mme, Mpeg1, Mprip, Mroh4, Mycbp2, Naa16, Nbeal1, Nid2, Nostrin, Nphs1os, Npy2r, Nr4a1, Nr4a3, Olfml3, P2ry1, P2ry6, Pcdh11x, Pdcd5-ps, Pdk4, Peli1, Per2, Phgdh, Phlda1, Plce1, Pole4,
Popdc3, Ppip5k1, Ppp1r3g, Ppp2r1b, Prdm9, Prg4, Prkg1, Procr, Prr27, Prr35, Rbm15, Rbm3, Rnd3, Rnf125, Rorb, Ryr3, Samd9l, Serpina3m, Sgk1, Sh3rf2, Slc2a1, Slc5a7, Slc6a4, Slc7a11, Slco1a4,
Slitrk6, Smpdl3b, Smyd3, Srp54b, Stab2, Sv2c, Swap70, Swt1, Syt10, Tacr1, Tacr3, Tafa4, Tcfl5, Tchhl1, Tent5a, Tet2, Tex52, Tia1, Tigd2, Timp1, Tiparp, Tmem212, Tmem252, Tnnt2, Tspan4,
Ttc12, Ttr, Tubb2a-ps2, Vwa7, Vwf, Wars2, Was, Xlr4c, Zbtb40, Zc3h12c, Zfhx2, Zfhx3, Zfhx4, Zfp189, Zfp458, Zfp658, Zfp758, Zfp975, Zfp985, Zmym1

Down-regulated or lower (330):
Cyp2a5, Lcat, Hbb-b1, Pym1, Prorsd1, Mageb16, Bnip5, 9530056K15Rik, Stac2, Shisa6, 5330439K02Rik, Napepld, Ggcx, Gm38457, Ppm1e, Cnih3, Htr1f, Ifi44, Gm15867, Apba2, GM10083, 1110032F04Rik, A930008B05Rik, Chrm3, Igkv6-23,
Cyp4f15, Pycr1, 2010320M18Rik, Lcn8, 2010315B03Rik, Cth, Dapk2, Fabp7, Adtrp, A230001M10Rik, Ngb, Crh, Ticam1, Cck, Tmem163, 4930402C16Rik, 6530403G13Rik, Bdnf, Lix1, Tnnt1, Gm4983, Retsat, Bpnt1, Rab5c, Pnoc,
Ipcef1, 2610306M01Rik, Nwd2, LOC100502777, Ruvbl1, Ctxn3, Fgfbp3, Alas2, Hs3st1, Dhrs11, Asic4, Asgr1, Ovol2, 2900046D03Rik, B3galt2, Oxld1, 0610040B10Rik, Tbr1, Sun5, Pnma1, D9Ertd596e, AW047481, Gm5113, Nr4a2, Vip,
Spint1, Gpx3, Spink10, BC068157, D18Ertd169e, Aarsd1, Serinc2, Gm15247x, Tspan5, Islr, Fxyd7, Tepsin, Ntf3, Cmbl, AU022320, Ehd4, Slc16a6, Tfrc, Orai3, Crhbp, Fxyd5, Smad6, Tafa1, Tmem247, Nptx1,
Zic2, 4932441J04Rik, Grp, Hs3st2, Bcdin3d, Cldn5, Cd163, Gatm, Snca, 4930434J08Rik, 2810013P06Rik, AA914427, G530011O06Rik, Btg2, Dnaaf11, LOC381765, Camk1, Ocel1, Slc17a6, 6820445E23Rik, Pamr1, Stox1, Rprml, Olfm1, Ghdc,
Ptger2, Dlk2, Cpne9, Ripply2, Klf11, Dll3, 2810416G20Rik, Siah1b, Gm15886, Foxp1, Hunk, Pcp2, Stx1a, Rgl3, Wnt8b, Hba-a2, Naglu, LOC100503888, Lsm2, Necab3, H3c15, Gabra6, Prss12, D930020B18Rik, Ccn3,
E330037M01Rik, Npas4, Smim45, 1700058M13Rik, Tshz3, Cckbr, Mapk11, Gm20735, Slc67a2, Nkapl, C79562, Il34, Gm19835, Cldn23, Mrgprh, Kcng4, Nrn1l, Cbln2, D130009B15Rik, Etv5, 2900009J06Rik, Efhd2, Nbl1, Kcnj13, Zic3,
Dok5, Rspo2, Npas2, Casq2, Irx1, Gng2, Plekhd1, Cd72, Tmem97, Pdia4, Rasl10a, Tm4sf5, Zfp867, Hmx2, Nrn1, Rasl11a, Khdrbs3, Dnajb3, Gm15728, H4c2, Tnfrsf21, Neurod1, Ppp1r14a, A330094K24Rik, Zfp652os,
3110027N22Rik, Prdm8, Gm17396, Gjb2, Panct2, Lipt2, Grin2c, Pipox, Slc2a6, Prl8a2, Nkx2-2, Kazald1, Aldh3a1, Magef1, Tlcd2, Cacna1g, Map10, Zic1, Wfs1, 2210008F06Rik, 2810405F17Rik, Efna1, Commd3, Ncald, BB319198,
Dusp18, Kcnj3, Nfu1, Sp3, Dlx1as, Hbb-b2, Spred3, Gm6658, S1pr5, Ptpn3, Ptgds, BC022687, Satb2, Ddx4, AI428898, Epop, Rasl11b, Mex3d, Lcmt2, 5830428M24Rik, Ca4, Catspere2, 2410124H12Rik, Tmem178, Sema4c,
Gfra2, Gpr162, Cdc42ep1, Nlrx1, Adcy8, Gabrg2, LOC100505161, Trhde, H3c14, Mapk13, Nos1ap, Anxa4, Parp16, Slc17a7, Gm17750, Zcwpw2, Ift70a1, Cbln1, Sertm1, Medag, Neurod6, Rem1, Aatk, Def6, Alyref2,
Gm7420, Nr2f1, LOC102633530, Galnt9, Nup42, Litchi, Gm19569, Efr3a, AF067063, 9930012K11Rik, Vxn, Tox, Rep15, Igfbp2, Septin9, Cd34, Gpr15lg, Arhgef19, Adam18, Zfp580, Tagln3, Zic5, Fezf2, Ier2, Ldb2,
Mkx, Snapc2, Dlx1, Osbpl5, Pfn1, Olig2, Cadps2, Mia, Bambi, Nfic, Sdhaf1, 3300002P09Rik, B3gnt9, Tecta, Irs4, Cplx3, Gatd1, Ephb6, Ttc9b, Cdr1os, Fhod3, Ctsm, A930035D04Rik, C1ql3, Ssh3,
Krtap5-2, Lrrc38, Tor4a, Sdf2l1, Efcab7

Study: GSE19534
